# Neratinib (maleate)_COLO 205

Organism: Homo sapiens
Source: Harmonizome dataset Tahoe Therapeutics Tahoe 100M Perturbation Atlas
Set type: drug perturbation
Association: gene-drug perturbation associations by differential expression of gene following drug perturbation
Measurement: gene expression by RNA-seq

Neratinib (maleate) perturbation in COLO 205 cell line (Tahoe Therapeutics)

Increased expression (100):
GCLC SCD MBNL2 LMO7 BTBD9 LRCH1 B4GALT5 N4BP2L2 PKM ABHD2 SMAD3 SPTBN1 LPP GAPDH NCKAP5 TXNRD1 AKAP13 STK24 SNTB1 TSC22D1 FTH1 HSP90B1 RUNX1 FNDC3B ZMYND8
MLPH FNDC3A ASPH MAP3K5 CTNND1 UBR2 PTBP3 GPCPD1 B2M SPATA13 DNAJC3 ADAM10 PDIA3 UBC GNPDA1 BICRAL C6orf132 RHOBTB3 MACC1 AFF1 TNFRSF21 SIPA1L2 EHBP1 ERC2 ARHGAP5
ATXN1 MAP7 GFPT1 PGK1 ITGA2 PAN3 CALR EPSTI1 CREB3L2 YAP1 ARHGAP32 YWHAZ DST PARP4 FNIP1 TM9SF2 ANKRD11 ARHGEF12 CPEB4 LOC112694756 DAB2 UBL3 GOLGB1 SPATS2L ITGA3
DENND4C MAN1A1 RNF43 PHLDA1 NRIP1 ERO1A SPRED1 RBM26 P4HB LDHA AOPEP HS2ST1 CANX PCED1B BCL2L1 PACSIN2 EPS8 RNF149 MYO5B ABCC3 PCCA GULP1 NIBAN2 PTGR1 APP

Decreased expression (100):
STAT1, TPT1, RIGI, INTS6, GMDS, SQSTM1, NPSR1, ARHGAP26, VCL, AREG, SYNE2, CHST11, PLSCR2, PTMA, CYP3A5, HNRNPA2B1, SP100, ATP11A, RSAD2, OAS2, ZSWIM6, NCOA7, PRKCA, CEMIP, STS,
HCN1, ARHGEF38, RAB7A, PLSCR1, XAF1, JUN, EGR1, FBXO39, DSCAML1, TFRC, NABP1, WSB1, CCDC146, LCN2, DIAPH3, MAML2, NKD1, SLC16A3, MX1, FOS, NDRG1, EPHB2, HLA-B, CCNL1, DDX60L,
TMSB10, RNF213, ZC3HAV1, MX2, OASL, IER3, GBE1, SERPINE1, ZC3H13, RPL37A, TRIO, RPS3, IFRD1, CATSPERB, RRBP1, PRRC2C, NR6A1, ITPKC, HNRNPH1, SORBS1, DDX5, MUC20, HSP90AA1, TNS4, ERBIN,
LAP3, GRIN2B, TNFSF10, AKAP12, POLR2A, CYSTM1, CSTPP1, BABAM2, PPARGC1A, MUC13, DENND1A, NAMPT, OXSR1, RBBP6, EFNB2, TSHZ2, LDLRAD4, RRM2, PCK1, DDIT3, SDCBP, VIM, CEP95, SOD2, UQCRB
